Gene set: acebutolol-1493
Species: Homo sapiens
Database: Harmonizome dataset CMAP Signatures of Differentially Expressed Genes for Small Molecules
Set type: small molecule perturbation
Association: gene-small molecule associations by differential expression of gene following small molecule perturbation
Measurement: gene expression by microarray

Increased expression (99):
- SORT1 (sortilin 1)
- SRPX (sushi repeat containing protein X-linked)
- AIRE (autoimmune regulator)
- RPL13P5 (ribosomal protein L13 pseudogene 5)
- SCAPER (S-phase cyclin A associated protein in the ER)
- KAZN (kazrin, periplakin interacting protein)
- FDPS (farnesyl diphosphate synthase)
- ZNF639 (zinc finger protein 639)
- C11orf68 (chromosome 11 open reading frame 68)
- CD8A (CD8 subunit alpha)
- ZNF76 (zinc finger protein 76)
- H2BC17 (H2B clustered histone 17)
- UTP25 (UTP25 small subunit processome component)
- LMAN1 (lectin, mannose binding 1)
- LEPROT (leptin receptor overlapping transcript)
- PRAMEF11 (PRAME family member 11)
- CA5BP1 (carbonic anhydrase 5B pseudogene 1)
- PPP2R2B (protein phosphatase 2 regulatory subunit Bbeta)
- TRAPPC9 (trafficking protein particle complex subunit 9)
- FBLN1 (fibulin 1)
- RAB11B (RAB11B, member RAS oncogene family)
- RAB3A (RAB3A, member RAS oncogene family)
- TTC28 (tetratricopeptide repeat domain 28)
- ACADSB (acyl-CoA dehydrogenase short/branched chain)
- SEMA4G (semaphorin 4G)
- METTL2B (methyltransferase 2B, tRNA N3-cytidine)
- NFKBIL1 (NFKB inhibitor like 1)
- TMPRSS4 (transmembrane serine protease 4)
- TNFRSF14 (TNF receptor superfamily member 14)
- APC (APC regulator of Wnt signaling pathway)
- INSR (insulin receptor)
- RETN (resistin)
- TSPAN9 (tetraspanin 9)
- TMOD1 (tropomodulin 1)
- FGFR1 (fibroblast growth factor receptor 1)
- SPAG6 (sperm associated antigen 6)
- ANGPTL2 (angiopoietin like 2)
- EIF4G2 (eukaryotic translation initiation factor 4 gamma 2)
- PORCN (porcupine O-acyltransferase)
- REM1 (RRAD and GEM like GTPase 1)
- CUL7 (cullin 7)
- PSAT1 (phosphoserine aminotransferase 1)
- AMH (anti-Mullerian hormone)
- PTPRS (protein tyrosine phosphatase receptor type S)
- DOHH (deoxyhypusine hydroxylase)
- GSTT4 (glutathione S-transferase theta 4)
- PIK3R5 (phosphoinositide-3-kinase regulatory subunit 5)
- TIMELESS (timeless circadian regulator)
- BTBD2 (BTB domain containing 2)
- POFUT1 (protein O-fucosyltransferase 1)
- BIN1 (bridging integrator 1)
- RNF122 (ring finger protein 122)
- ITGB5 (integrin subunit beta 5)
- AAGAB (alpha and gamma adaptin binding protein)
- PCDHB12 (protocadherin beta 12)
- CES3 (carboxylesterase 3)
- KCNH2 (potassium voltage-gated channel subfamily H member 2)
- TFAP4 (transcription factor AP-4)
- CAMK2B (calcium/calmodulin dependent protein kinase II beta)
- OGFR (opioid growth factor receptor)
- SCD5 (stearoyl-CoA desaturase 5)
- FOXJ2 (forkhead box J2)
- KAT6A (lysine acetyltransferase 6A)
- SMAD3 (SMAD family member 3)
- CHRNA3 (cholinergic receptor nicotinic alpha 3 subunit)
- CACNA1H (calcium voltage-gated channel subunit alpha1 H)
- ISG20 (interferon stimulated exonuclease gene 20)
- GOLGA2 (golgin A2)
- ANKRD40 (ankyrin repeat domain 40)
- ACP3 (acid phosphatase 3)
- TNFRSF4 (TNF receptor superfamily member 4)
- CYP2A6 (cytochrome P450 family 2 subfamily A member 6)
- TPM3 (tropomyosin 3)
- IDS (iduronate 2-sulfatase)
- SEMA6D (semaphorin 6D)
- SETD1A (SET domain containing 1A, histone lysine methyltransferase)
- PSG9 (pregnancy specific beta-1-glycoprotein 9)
- EHMT2 (euchromatic histone lysine methyltransferase 2)
- TH (tyrosine hydroxylase)
- EPHX2 (epoxide hydrolase 2)
- DLC1 (DLC1 Rho GTPase activating protein)
- DNAL4 (dynein axonemal light chain 4)
- CDK20 (cyclin dependent kinase 20)
- LRRC75B (leucine rich repeat containing 75B)
- EZR (ezrin)
- CACYBP (calcyclin binding protein)
- MRTFA (myocardin related transcription factor A)
- TAF5L (TATA-box binding protein associated factor 5 like)
- DDR1-DT (DDR1 divergent transcript)
- NRF1 (nuclear respiratory factor 1)
- ARHGAP44 (Rho GTPase activating protein 44)
- ANAPC13 (anaphase promoting complex subunit 13)
- RPL23AP32 (ribosomal protein L23a pseudogene 32)
- ARTN (artemin)
- WIPF1 (WAS/WASL interacting protein family member 1)
- CRTC1 (CREB regulated transcription coactivator 1)
- CABIN1 (calcineurin binding protein 1)
- MBD1 (methyl-CpG binding domain protein 1)
- GK (glycerol kinase)

Decreased expression (97):
ACAD10 ACTG2 ADGRE5 ADM ALG12 ALOX12P2 ARHGEF26 ARMC6 ATAD5 ATP7B BATF C1orf105 CCT6B CDK3 CHST10 CNPY3 CRABP1 CST6 CTDP1 CYP26A1 CYP27B1 DGAT1 DOC2A DUSP2 EGLN3
ELOVL4 EPHA2 ERN1 FAAP100 FBXL2 FOXN2 FOXRED2 FSTL3 GNAZ GNG4 GPATCH2L GRTP1 H2AJ HSPA1L IL15RA IRF2 KCNN4 KLC2 KLHL25 LHX6 LMBR1L LOC390998 LSM14B LTBP2 MANBA
MAP1S MAP3K20 MAPK12 MON1B MVD NDRG4 NECAP2 OLFML2A OSMR P3H1 PLA2G10 PLD2 PLEKHO2 PLXNA3 PRELID3A PRKCE PRR4 RABL3 RAC3 RGS19 RIN2 RNF121 RNF126P1 RNF43 ROBO1
SCUBE2 SLC22A14 SLC25A23 SNAI2 SND1-IT1 SRD5A3 SSBP3 SYNGR3 TDRD1 TGFBI TLN1 TRAPPC14 TTC33 USP36 VGF VIPR1 VPS9D1 ZNF205 ZNF211 ZNF254 ZNF675 ZSCAN31
